Gene set: Malat1 Contributes Pathogenesis Backsplicing GSE110525 1
Species: Homo sapiens
Database: Enrichr library RNAseq Automatic GEO Signatures Human
Study: GSE110525
Set type: genes differentially expressed between conditions of a GEO RNA-seq study

Up-regulated or higher (250):
ABCF2, AC243587.1, ACTN4, ACTR1A, AGAP2, ALDOA, ALG3, ALKBH5, APH1A, ARHGAP30, ARL2, ARRB2, ATF4, ATP5MC2, ATP5MC3, ATP6V1F, ATRAID, B4GALT3, BAHD1, BCAT2, BCL2L1, BCL7B, BRMS1, C11orf98, C19orf53,
CALM3, CAPNS1, CBS, CCND3, CCNF, CD5, CDC25B, CFL1, CHST10, CHTF8, CKS2, CLIC1, CNN2, CNPPD1, COTL1, COX6A1, COX6B1, CYC1, DAZAP2, DCTN1, DCTN2, DDA1, DEDD2, DGCR2, DOLPP1,
DRAP1, DYNLL1, E2F4, ECE2, EDF1, EEF1E1-BLOC1S5, EEF1G, EIF5A, ELAC2, ELK1, ELOF1, EPOP, ERGIC3, ESYT1, FADS2, FAM32A, FAU, FNTB, FXR2, FZR1, G6PD, GAPDH, GFUS, GIMAP1-GIMAP5, GMPPA,
GNA15, GNAI2, GOLGA2P7, GPANK1, GPI, GPSM3, GSTM1, H1-3, H2BC12, H2BC12L, H4C11, HDGF, HMGA1, HMGN2P5, HMOX2, HS6ST1, HSPE1-MOB4, HYAL2, IKBKG, IL2RG, IL32, ILK, IP6K1, ITPK1, KCNH2,
KDELR1, LASP1, LAT, LDB1, LIMK1, MAF1, MANEAL, MAPKAPK2, MARCKSL1, MAZ, MDK, MIEN1, MOSPD3, MRPL10, MRPL18, MT-CO3, MT-CYB, MT-ND1, MTATP6P1, MTND5P11, MTRNR2L8, MYL6, NABP2, NDUFA3, NF2,
NHERF1, NME4, NUP62, ORAI1, OVCA2, PA2G4, PATZ1, PBX2, PEF1, PFDN6, PGAM1, PHB1, PIK3R2, PIP4P1, PLCG2, PLEKHO1, POLD2, PPIB, PPP1R14B, PPP1R18, PRDX5, PREB, PRMT2IP, PRR13, PSMA1,
PSMB4, PSMB7, PSMD3, PTMAP5, PTPA, PTRH1, QARS, RAB5C, RABGGTA, RAC2, RACK1, RCE1, RCSD1, RFLNB, RFXANK, RING1, RNF187, RNF26, RP11-111K18.1, RP11-305M3.2, RP11-343C2.11, RP11-474G23.1, RP11-777B9.5, RP3-461F17.3, RPL13A,
RPL15, RPL19, RPL23AP42, RPL29, RPL32, RPL36A-HNRNPH2, RPL37A, RPL39, RPL41, RPL7A, RPS10-NUDT3, RPS2, RPS26, RPS27, RPS28P7, RPS2P5, RPS8, RPSA, RRP9, SAMD1, SCAMP5, SENP3, SH3GL1, SH3GLB2, SHISA5,
SHMT2, SIGMAR1, SLA2, SMARCD2, SMIM3, SNRNP40, SNRPA, SPINDOC, SRF, STMN3, STX10, SUMO2, SURF4, SYS1-DBNDD2, SZRD1, TALDO1, TAPBP, TBC1D9B, TEF, TIMM8B, TINF2, TLE5, TMA7, TMEM106C, TMEM109,
TMEM203, TMEM205, TMEM259, TMEM8B, TMSB10, TNFRSF1A, TOB2, TRBC2, TRMT112, TRUB2, TUBA1C, TUBB, TUBB4B, TUBG1, UBL4A, UBL7, UQCR10, USP5, VPS37B, VPS72, WAS, XKR8, YIPF2, ZMYM3, ZYX

Down-regulated or lower (250):
RABGAP1L, CELA2B, NOPCHAP1, MPP4, PPP5D1P, ADAM32, SNX18P3, ADAMTSL3, INTU, NPM1P25, RP11-484L7.1, SCN1A, ABCA9, ZNF37BP, LINC02898, HLA-DQA1, LAMA4, FAM228B, KNTC1, ANGPT2, ZNF814, RP3-403A15.5, RP11-1264N5.1, ZNF233, VIL1,
IGFL4, GEN1, RP11-551L14.4, KLHL9, TIGD1, INO80C, TTN, CCSER1, GPR155, NAV1, CCDC144BP, RP11-583F2.1, SYN3, RP5-1173I20.1, VPS13B, ANKRD36C, PVRIG2P, PLN, TOGARAM2, RP11-128B16.5, TSPAN19, RP11-102M11.1, SLC8A1, CRIPAK, RAB36,
ESYT3, ACSM3, TBC1D8B, ARSD, CFLAR, PLA2G4B, ALPK1, MYO1E, RP11-5N19.3, SVOPL, C12orf76, XAF1, FRK, TRIM13, CSPG4P12, RP11-277I20.3, MIPOL1, DUXAP9, FGF13, UGT1A1, RP11-536C10.3, CCDC144A, CYP4F30P, VGLL3, CEP128,
FAM241A, SOD2, CLMP, ZNF486, HTR2B, PGM5, N4BP2L2, OR2C3, ZNF826P, ZNF670-ZNF695, KPNA5, PRDM5, TMEM182, OSBPL10, C6orf163, PKN2, CCDC80, ARL17B, KCNV1, FCRL5, RAB11FIP1P1, APOL4, ZNF37A, DLC1, DUTP1,
RP11-701H24.9, HSD17B2, SYCP1, GVQW1, WHAMMP3, CTD-2024I7.1, SEC61A2, NEGR1, CYP4F8, UNC80, SEC14L6, EFHC1, TFPI, GPR34, RP11-1023L17.1, CCDC122, ELOA3BP, CD163, USP14, SMG1, ASPN, AKAP9, RP11-347C12.1, AKR1B15, SERPINA10,
OMD, ZBTB25, AL358113.1, AP000769.1, AC024067.1, RP11-453N18.1, AC000367.1, ZGRF1, RP11-124L9.2, RP11-124L9.1, DDX60L, TMEM196, TIAM2, SPTLC3, SPATA6L, ADAMTS16, ABO, SLFN12L, SPP2, RGS17, NPHP3, RP1-99E18.2, TEX14, CCDC30, ZNF224,
RP11-386I23.1, TAS2R30, RP11-64D22.1, MYO10, NXNL2, SPDYA, B4GALNT2, PLEKHD1, OLFML3, TMC2, IL33, ZNF519, NKTR, DLEU1, ZDHHC15, ACSM2B, RP11-3K24.3, PRSS23, MUC20, ERVW-1, ATF7IP2, VPS13C, ANKRD36, PHACTR3, PLEKHA5,
PPP2R3A, RP11-568K15.1, CFAP69, RPAP2, KCNMB2, ARHGAP11B, KYNU, POU5F2, CATSPER2, DYNAP, PNPLA4, ECM2, PDE6A, IQCF3, LAMB4, MPV17L, AP002962.1, CCDC169, FBXO15, RP11-512M8.5, ATM, RP11-161H23.10, ANKRD36B, LAMA1, GPR171,
SMN1, RPS16P5, POM121L7P, CLLU1, TUT4, SLC19A3, OR7A5, EFCAB10, UGGT2, PDZD2, AGO3, CYSLTR2, SPDYE1, AC006538.4, KLRD1, IL33R, RPL23AP50, NAIP, FAM151B, ZDHHC21, HAAO, DCHS2, GLYAT, TMEM45A, SYNE2,
NUP62CL, RAPH1, CEBPZOS, SMG1P3, PCDHA4, CEP290, NBPF19, LHFPL5, PTPRZ1, PFN1P2, NUTM2E, ANKS4B, RDH16, ZNF577, MRPS17P1, MYLK3, C8orf34, CYP46A1, MAS1, SULT1C5P, TNS1, CNIH3, UBN2, RP13-104F24.1, PTGR1
